Organism: Homo sapiens
Source: Enrichr library L1000 Kinase and GPCR Perturbations
Set type: genes differentially expressed after knockdown, knockout, mutation or overexpression of the named gene
Resource: https://clue.io/

Up-regulated or higher (300):
A4GNT, ABCD2, ACAD10, ACKR5, ACSL6, ACTA2, ADAM22, ADD2, ADI1, ADISSP, AFF2, AFF4, AGFG1, AIP, AKAP5, AKAP8L, ALOX5, AMN, AP4E1, APBA3, AQR, ARHGEF11, ASCL2, ASIC3, ASPHD1,
ATG7, ATP10B, AVPR1B, BMS1, BRD7P3, BTNL2, BTRC, CABP5, CATSPERB, CBLB, CCDC33, CCN5, CCT8, CD14, CDK5RAP2, CEACAM4, CEBPG, CFAP70, CHRNB3, CHTOP, CMKLR1, CMKLR2, CNTLN, COG5, COL19A1,
COL21A1, COL3A1, COLQ, COPG1, COPZ1, CRADD, CRYBA4, CRYZL1, CSNK2A1, CSRNP3, CTSZ, CWF19L1, DBH, DDX28, DHDDS, DLG4, DNAJC4, DNPH1, DPY19L1P1, DRC4, DRD2, DTX2, ELL, EMILIN1, ENGASE,
ENPP4, EPB41L4A, ERCC4, ESR1, ESRRA, EXOSC5, EYA3, FAM182B, FASLG, FLJ20712, FMO6P, FPR1, GALK2, GARNL3, GART, GATB, GEMIN8, GJA9, GLRX3, GLT8D2, GMPPA, GPBP1L1, GRK1, GRK2, GRN,
GTF2F2, H2BC7, HAND2-AS1, HDAC7, HECW1, HLA-A, HLA-DMB, HNRNPH1, HNRNPR, HNRNPUL1, HOXA5, HOXA6, HTN3, IDS, IFI35, IKBKE, IL19, IL21, IL24, IL9, INSL6, KAT8, KBTBD11, KCNA6, KCNC4,
KCNG1, KCNJ13, KCNMA1, KIAA1549L, KIFC3, KLHL36, LAS1L, LENEP, LGALS13, LGALS2, LGALS9, LIF, LINC01711, LINC02249, LMO1, LMX1B, LOC339290, LRRC8D, LSM12, MAOA, MAP2K2, MAP2K5, MAP3K19, MAPK3, MAPKAPK5-AS1,
MAS1, MAX, MCM3AP, MDM4, MEF2C, MEF2D, MFSD11, MID1IP1, MKLN1, MLNR, MLST8, MMP3, MNDA, MOCS3, MPC2, MROH7, MROH9, MRPL35, MRPL58, MRPS12, MTMR1, MTMR3, MTMR8, NDUFC2, NFATC1,
NGF, NMT1, NOX3, NPC2, NR2F6, NRTN, NUP133, NUP153, OPN1SW, OR12D2, PARD3, PATZ1, PCDHGA11, PCID2, PDXK, PDZRN4, PHF11, PLA2G2E, PLAG1, POU2F1, POU3F3, POU6F1, PPARD, PPFIBP2, PPP2R5A,
PRAMEF11, PRCP, PRDM13, PRG4, PRKAG2, PRKAR1B, PRPS1L1, PRR34, PSTPIP2, PTPN12, PVT1, PYCR3, RAB6A, RARB, RASSF9, RBM6, RCVRN, RDH16, REN, RFC1, RHPN1-AS1, RIN3, RPAP1, RPL13, RPL19,
RPS19, RPS23, RTL8C, SEC24D, SEMA4F, SEMA4G, SENP5, SF3A2, SGTA, SIGLEC8, SLC12A9, SLC18A3, SLC31A2, SLC5A4, SLC5A7, SMARCD1, SMPD3, SNRNP200, SNTG2, SP140L, SPACA1, SPAG11B, SPN, SPTBN5, SRCAP,
SSTR4, SSX3, SSX7, ST3GAL2, STARD8, STATH, STXBP5L, SULT1B1, SYN3, TAF6L, TAF9B, TBC1D22B, TBL3, TCF12, TEDC2, TET3, TLR1, TLR6, TMBIM1, TMEM223, TMPRSS5, TONSL, TOR4A, TRAP1, TRIM5,
TRIP6, TRPA1, TSPAN15, TSPO2, TWNK, UNC5C, UTP14A, UTP25, VAC14, VILL, VPS33A, VWA5A, WDR5B, WDR77, WSCD2, YIF1B, YJU2, ZBTB7B, ZBTB7C, ZC3H7A, ZNF205, ZNF286A, ZNF343, ZNF79, ZNF814

Down-regulated or lower (300):
ABCC10, ACACB, ACAT1, ACAT2, ACSM3, ADAM5, ADAM8, ADGRA2, AGBL5, AGO1, ANGEL2, ANKRD36BP2, ANKRD55, AP4S1, APOBEC3B, ASB6, ASIP, ATAD2B, ATG10, ATP1A1, ATP6V0D1, ATP6V1D, ATP8A2, BACE1, BCAP29,
BCO1, BIRC7, CACNB3, CCHCR1, CCS, CCSER2, CD3E, CD40LG, CDC25B, CDK19, CDK5R2, CDKN2B, CEACAM3, CELA2B, CEMIP2, CEMP1, CFAP74, CHMP4A, CHRNA10, CHRNE, CIT, CKAP2, CKLF, CRISP1, CRYBA2,
CSTF2, CTAGE9, CTRC, CTRL, CUTA, CUZD1, CYP19A1, CYP7B1, DGKE, DHRS12, DLD, DNAJB1, DOCK10, DUX4L8, E2F1, ECE1, ECPAS, EDDM3A, EEF1B2, EHMT2, EIF5, EMC7, EPHA1, ERBB3, ESYT1,
FAM120C, FAM13A, FAM168A, FAM186A, FBXO24, FBXO3, FBXO4, FCGR1A, FGF8, FHL2, FRS3, FZD8, GCN1, GDF2, GFRA2, GLRA2, GNAQ, GRIN2D, GRK4, GRM1, GSTK1, H2AC15, H2AX, HDAC11, HERC3,
HESX1, HGSNAT, HIP1R, HLA-DOA, HSBP1, HSF2, HTR1D, HUS1, HYMAI, IAPP, ICA1, ICAM1, IFNA6, ILK, IMPDH1, INF2, INPP5E, INPP5J, INTS15, IRF4, ITGB5, JMJD7, KCNA3, KCNIP2, KDM5B,
KIF18B, KIFC1, KLF8, KLRK1, KMT2A, KRR1, KRT35, KRT76, LARGE1, LARP1, LDB2, LDHC, LEPROT, LLGL1, LOC100287590, LOC145678, LOC729799, LORICRIN, LPIN1, LSR, LTK, MADCAM1, MBOAT7, MCAM, MEGF6,
METTL2B, MLXIPL, MRS2, MTHFD2, MTO1, MUL1, MYL7, NBPF10, NCBP3, NCOA6, NCR1, NDUFA2, NDUFA6, NELL1, NPHP4, NSDHL, NUDT9, NUSAP1, ODAD2, OGDH, OGFOD3, OR10C1, OR1F2P, OR52A1, OR5I1,
OXCT1, P3H1, P3H3, PAX9, PCDHA3, PCDHB13, PER1, PEX14, PHIP, PIH1D1, PIK3CB, PIWIL1, PIWIL2, PKD2L2, PLA2G12A, PLEKHM2, PLOD3, PMEL, POLD3, POLR2J4, POPDC2, POU4F2, PPP1R7, PPP2R2D, PSG9,
PSMC3IP, PTTG3P, R3HDM4, RAB3A, RAB3IL1, RBM34, RC3H2, REEP5, REL, RIOK3, RMI1, RMND5B, RNF40, RORB, RPS15A, RPS21, RPS28, RSU1, S100PBP, SAE1, SAP130, SCGB1A1, SCMH1, SCNN1G, SDK2,
SEC14L4, SEMA6B, SEPTIN6, SF3B1, SFTPC, SHPK, SIGLEC5, SIRT5, SKIC3, SLC16A8, SLC25A17, SLC25A20, SLC39A6, SLC68A1, SLCO5A1, SMG6, SPECC1L, SPRED2, ST20, STAG3L4, STAMBPL1, STX2, STX7, SUMO4, TAAR3P,
TARDBP, TBC1D19, TECPR2, TEX10, TEX28, TFEB, THOC5, TIMM17A, TIMM8A, TIPARP, TLE6, TLX1, TM2D1, TMED5, TMEM14A, TMEM165, TMEM80, TNF, TRAF6, TRGV5, TRIM52, TRMT9B, TRPM3, TSSK1B, TUBB1,
TULP1, UBB, UBE2A, UBE2N, UBXN2B, UBXN4, ULK2, ULK4, USP13, USP33, UTF1, UXS1, VN1R1, WNT16, WRAP73, XPNPEP1, ZBP1, ZFP2, ZIC4, ZMYM4, ZNF174, ZNF212, ZNF3, ZNF384, ZSWIM1

Gene list: RIPK3 knockdown 96h HT29
